Organism: Homo sapiens
Source: Enrichr library LINCS L1000 Chem Pert
Set type: genes differentially expressed after treatment with a drug or compound
Resource: https://clue.io/

Up-regulated or higher (89):
ABCG1, ACKR3, ADGRG6, AKR1C3, APOD, ARNT2, ASNS, ATF3, AZGP1, BIRC3, BTG2, CCN3, CD93, CDKN1A, CFD, COLEC12, CRYBG1, CXADR, DDIT4, DEPP1, DES, DLX2, EFNA1, EGLN3, ELF3,
FBN1, FEZ1, FHL1, FXYD3, GABARAPL1, GDF15, GPNMB, GPRC5A, GRB7, GUCY1A1, H1-2, H2BC12, HK2, ITGB4, ITIH5, JCHAIN, KCNK1, KLF4, LRP4, MAFF, MAOA, MGLL, MMP7, MSMB, MT1M,
MUC1, NEBL, NFIB, NLRP2, NNMT, PECAM1, PERP, PHKA1, PIK3C2B, PLA2G2A, PLIN2, PLXNB2, PRAME, PROCR, PTGS1, RNF128, RPP38, SAT1, SATB1, SDC1, SERPINB5, SERPING1, SORBS1, SPOCK1, SYNM,
TACC2, TACSTD2, TCIM, TGM2, TM9SF3, TMEM45A, TNFSF10, TPSAB1, TPSB2, TRIM29, TSPAN1, TUFT1, VAT1, VWF

Down-regulated or lower (26):
- COL6A1 (collagen type VI alpha 1 chain)
- APOA2 (apolipoprotein A2)
- CDC20 (cell division cycle 20)
- YWHAE (tyrosine 3-monooxygenase/tryptophan 5-monooxygenase activation protein epsilon)
- CALM1 (calmodulin 1)
- BST2 (bone marrow stromal cell antigen 2)
- HACD2 (3-hydroxyacyl-CoA dehydratase 2)
- NEAT1 (nuclear paraspeckle assembly transcript 1)
- ENPP1 (ectonucleotide pyrophosphatase/phosphodiesterase 1)
- MICAL2 (microtubule associated monooxygenase, calponin and LIM domain containing 2)
- UBL3 (ubiquitin like 3)
- CLEC11A (C-type lectin domain containing 11A)
- CNN3 (calponin 3)
- CD69 (CD69 molecule)
- MDFIC (MyoD family inhibitor domain containing)
- ESR1 (estrogen receptor 1)
- CDKN3 (cyclin dependent kinase inhibitor 3)
- CRISP3 (cysteine rich secretory protein 3)
- CDH11 (cadherin 11)
- USP7 (ubiquitin specific peptidase 7)
- CDH3 (cadherin 3)
- HSPA8 (heat shock protein family A (Hsp70) member 8)
- NR3C1 (nuclear receptor subfamily 3 group C member 1)
- PCLAF (PCNA clamp associated factor)
- PEG3 (paternally expressed 3)
- SFRP4 (secreted frizzled related protein 4)

Gene list: LJP006 HA1E 24H-PF-562271-0.37
